LJP006 HME1 3H-PI-103-3.33
Homo sapiens, Enrichr library LINCS L1000 Chem Pert

Set type: genes differentially expressed after treatment with a drug or compound
Resource: https://clue.io/

Up-regulated or higher (40):
- ADGRG6 (adhesion G protein-coupled receptor G6)
- ANXA1 (annexin A1)
- ARID5B (AT-rich interaction domain 5B)
- ATF3 (activating transcription factor 3)
- CDKN1C (cyclin dependent kinase inhibitor 1C)
- CEBPD (CCAAT enhancer binding protein delta)
- CHIC2 (cysteine rich hydrophobic domain 2)
- DDX3Y (DEAD-box helicase 3 Y-linked)
- DUSP6 (dual specificity phosphatase 6)
- EAPP (E2F associated phosphoprotein)
- EGR1 (early growth response 1)
- EIF1AY (eukaryotic translation initiation factor 1A Y-linked)
- FAM13A (family with sequence similarity 13 member A)
- FAR2 (fatty acyl-CoA reductase 2)
- FMO2 (flavin containing dimethylaniline monoxygenase 2)
- FOSB (FosB proto-oncogene, AP-1 transcription factor subunit)
- GDPD5 (glycerophosphodiester phosphodiesterase domain containing 5)
- HBP1 (HMG-box transcription factor 1)
- HSPA6 (heat shock protein family A (Hsp70) member 6)
- ICAM1 (intercellular adhesion molecule 1)
- IRS2 (insulin receptor substrate 2)
- KDM5D (lysine demethylase 5D)
- KLF6 (KLF transcription factor 6)
- KLHL21 (kelch like family member 21)
- NFKBIA (NFKB inhibitor alpha)
- PCMTD2 (protein-L-isoaspartate (D-aspartate) O-methyltransferase domain containing 2)
- PDCD4 (programmed cell death 4)
- PELI1 (pellino E3 ubiquitin protein ligase 1)
- PLEKHA5 (pleckstrin homology domain containing A5)
- RAB11FIP1 (RAB11 family interacting protein 1)
- RAPGEF2 (Rap guanine nucleotide exchange factor 2)
- RELN (reelin)
- RGS2 (regulator of G protein signaling 2)
- SAT1 (spermidine/spermine N1-acetyltransferase 1)
- SDC3 (syndecan 3)
- SLC35E2B (solute carrier family 35 member E2B)
- STX1A (syntaxin 1A)
- TNFSF10 (TNF superfamily member 10)
- TSC22D3 (TSC22 domain family member 3)
- VCAM1 (vascular cell adhesion molecule 1)

Down-regulated or lower (44):
ACTR2 ADO AKR1C1 AQP3 BST2 CA12 CDC25A DDIT4 GATM HOXC10 HSPA1A IL1B IL1RN KRT13 KRT5 LAMP3 MAT2A MXRA7 NDN PCDH9 PCP4 PEG3 PFN2 PGAM1 PHACTR1
PHLDA1 PI3 PKM PPP1R3C RCAN2 S100A14 S100A2 SCG2 SDC1 SERPINB2 SERPINI1 SOX11 SPRR3 SYNCRIP TCL1A TSKU TXNDC9 UGDH XIST
